# epiandrosterone-5687

Organism: Homo sapiens
Source: Harmonizome dataset CMAP Signatures of Differentially Expressed Genes for Small Molecules
Set type: small molecule perturbation
Association: gene-small molecule associations by differential expression of gene following small molecule perturbation
Measurement: gene expression by microarray

Increased expression (100):
- ITM2A (integral membrane protein 2A)
- OAS3 (2'-5'-oligoadenylate synthetase 3)
- NMT1 (N-myristoyltransferase 1)
- PLSCR3 (phospholipid scramblase 3)
- IRS2 (insulin receptor substrate 2)
- LILRB3 (leukocyte immunoglobulin like receptor B3)
- INPP5B (inositol polyphosphate-5-phosphatase B)
- PON1 (paraoxonase 1)
- FRMPD1 (FERM and PDZ domain containing 1)
- SNTB1 (syntrophin beta 1)
- PTPN7 (protein tyrosine phosphatase non-receptor type 7)
- VPS13C (vacuolar protein sorting 13 homolog C)
- KCNMB2 (potassium calcium-activated channel subfamily M regulatory beta subunit 2)
- SLC24A1 (solute carrier family 24 member 1)
- NPY6RP (neuropeptide Y receptor Y6, pseudogene)
- HOXA10 (homeobox A10)
- FGD1 (FYVE, RhoGEF and PH domain containing 1)
- ASCL1 (achaete-scute family bHLH transcription factor 1)
- CPN2 (carboxypeptidase N subunit 2)
- MAGEA8 (MAGE family member A8)
- IFITM1 (interferon induced transmembrane protein 1)
- INPP4A (inositol polyphosphate-4-phosphatase type I A)
- N4BP2L1 (NEDD4 binding protein 2 like 1)
- DSCAM (DS cell adhesion molecule)
- PLXNB3 (plexin B3)
- TPMT (thiopurine S-methyltransferase)
- PTPN11 (protein tyrosine phosphatase non-receptor type 11)
- PEAK1 (pseudopodium enriched atypical kinase 1)
- SLC1A4 (solute carrier family 1 member 4)
- LARP7 (La ribonucleoprotein 7, transcriptional regulator)
- FHIT (fragile histidine triad diadenosine triphosphatase)
- SLC7A2 (solute carrier family 7 member 2)
- PTCRA (pre T cell antigen receptor alpha)
- ELL2 (elongation factor for RNA polymerase II 2)
- CCL27 (C-C motif chemokine ligand 27)
- CXCR4 (C-X-C motif chemokine receptor 4)
- CDC14B (cell division cycle 14B)
- ESR1 (estrogen receptor 1)
- PGLYRP1 (peptidoglycan recognition protein 1)
- EGR3 (early growth response 3)
- GPR39 (G protein-coupled receptor 39)
- GJB3 (gap junction protein beta 3)
- GLS (glutaminase)
- CRYBA1 (crystallin beta A1)
- ZNF3 (zinc finger protein 3)
- GAMT (guanidinoacetate N-methyltransferase)
- LIMK2 (LIM domain kinase 2)
- KCNJ1 (potassium inwardly rectifying channel subfamily J member 1)
- CLCN6 (Cl-/H+ antiporter 6)
- RTEL1 (regulator of telomere elongation helicase 1)
- GSN (gelsolin)
- WFDC2 (WAP four-disulfide core domain 2)
- SLC7A11 (solute carrier family 7 member 11)
- COX6A2 (cytochrome c oxidase subunit 6A2)
- SNTB2 (syntrophin beta 2)
- TBC1D2B (TBC1 domain family member 2B)
- CALB2 (calbindin 2)
- VN1R1 (vomeronasal 1 receptor 1)
- EFCAB11 (EF-hand calcium binding domain 11)
- RUFY3 (RUN and FYVE domain containing 3)
- TAPBPL (TAP binding protein like)
- KCNIP1 (potassium voltage-gated channel interacting protein 1)
- ZNF154 (zinc finger protein 154)
- INE1 (inactivation escape 1)
- HECW1 (HECT, C2 and WW domain containing E3 ubiquitin protein ligase 1)
- NPR1 (natriuretic peptide receptor 1)
- IFI27 (interferon alpha inducible protein 27)
- TMPRSS6 (transmembrane serine protease 6)
- SLC7A8 (solute carrier family 7 member 8)
- LMX1B (LIM homeobox transcription factor 1 beta)
- FUT6 (fucosyltransferase 6)
- SOX11 (SRY-box transcription factor 11)
- DDO (D-aspartate oxidase)
- LIMCH1 (LIM and calponin homology domains 1)
- TDRKH (tudor and KH domain containing)
- CCL19 (C-C motif chemokine ligand 19)
- OAS2 (2'-5'-oligoadenylate synthetase 2)
- CC2D1A (coiled-coil and C2 domain containing 1A)
- APOE (apolipoprotein E)
- ISG15 (ISG15 ubiquitin like modifier)
- GNA15 (G protein subunit alpha 15)
- NID1 (nidogen 1)
- ARTN (artemin)
- CCDC85B (coiled-coil domain containing 85B)
- KSR1 (kinase suppressor of ras 1)
- IRAK3 (interleukin 1 receptor associated kinase 3)
- FCMR (Fc mu receptor)
- ECE1 (endothelin converting enzyme 1)
- KLK13 (kallikrein related peptidase 13)
- MOBP (myelin associated oligodendrocyte basic protein)
- SEMA3B (semaphorin 3B)
- B3GALT4 (beta-1,3-galactosyltransferase 4)
- DST (dystonin)
- SGCD (sarcoglycan delta)
- TOP3A (DNA topoisomerase III alpha)
- RSPH14 (radial spoke head 14 homolog)
- EVI2B (ecotropic viral integration site 2B)
- CLDN14 (claudin 14)
- COL1A1 (collagen type I alpha 1 chain)
- NHERF2 (NHERF family PDZ scaffold protein 2)

Decreased expression (99):
ABCC2, ALDH1A3, ANKRD13C-DT, ANKZF1, APLP1, ARHGDIB, ARID3B, ARMCX2, ATP10D, BAG4, CARD8, CBX4, CCP110, CD82, CDADC1, CFD, CGREF1, CIC, CLSPN, CNGB3, CYP17A1, CYP1A1, CYP26A1, DDIT3, DNAJC28,
DOCK1, DRD1, ECHDC3, ERMAP, FAABTP, FARP2, FBRS, FLT4, GALNT12, GBP2, GLS2, GPR19, H1-3, H2AC13, HTR1E, IRF2, ITGA3, ITGA5, KDM8, KLF7, LAIR2, LARP6, LAX1, LONRF3, LY6D,
MAFB, MGC12488, MITF, MXD3, N4BP3, NEK11, NUP62CL, OCA2, PACS1, PCOTH, PDPR, PITX2, PRELID3A, PRSS16, PTK6, RAB3D, RIN2, RPGR, S100A9, SCG2, SEC22A, SH2D4A, SLC16A10, SLC25A23, SLC46A3,
SMARCAL1, SMPD2, SP1, SPINK5, STARD3, TASL, TGFBR3, TMEM209, TRAIP, TRPC4AP, TUBG2, VAX2, VGF, VPS39, VPS50, VWA1, XAB2, XRCC3, ZBTB48, ZC3H3, ZNF211, ZNF280D, ZNF428, ZNF862
